Organism: Homo sapiens
Source: Enrichr library Kinase Perturbations from GEO
Set type: genes differentially expressed after knockdown, knockout, mutation or overexpression of the named gene
Resource: http://www.ncbi.nlm.nih.gov/geo/

Up-regulated or higher (300):
ABCF2, ABHD3, ABHD5, ACLY, ACOT13, ACSS2, ADAMTS8, ADAR, AGPAT3, AGPS, AKR1C4, ALDH1L1, ALOX12B, ALPG, AMDHD2, AMOT, ANPEP, ANXA2, APLNR, AQP6, ARMC10, ARV1, ASF1A, ATP6AP1, ATP6V0A4,
AURKB, BANP, BCAP29, BCL7B, BCL9, BECN1, BPY2, C1QBP, C5orf24, C6orf89, C8orf76, CACNA1C, CBX4, CCT6A, CD55, CDC42SE1, CDCA8, CDK6, CDKL1, CDKN2A, CDYL, CENPP, CHAC2, CISD2, CLK2,
CLPP, CNP, CNTN6, COMMD9, CPLANE1, CREB1, CSN3, CSPP1, CTNNA1, CTNND1, CUEDC1, CYB5R1, CZIB, DCTN6, DCUN1D5, DDX3X, DELE1, DHX58, DIO2, DIP2B, DMAC2, DNAJC3, DNAJC7, DNASE1, DNASE2,
DNPH1, DSTYK, DUS2, DUSP12, EEF1B2, EEF1E1, EGLN3, EIF3J, EIF4A3, EIF4B, ELP1, EPHX2, ERLIN2, EXD3, FBXO21, FECH, FGD3, FIS1, FMNL3, FRMD5, FSCN2, FXR1, GALNS, GDF9, GNL1,
GOLGA8G, GPKOW, GRAP, GSDMB, GSTA4, GSTM3, GSTM4, GTPBP1, H3-3B, HECTD4, HSPB8, HYI, IFITM2, IGF2BP2, IL6, IMPG2, IRAK4, ITGA3, ITGB8, ITM2C, ITPKA, KCNA6, KCTD1, KCTD13, KIF1C,
LAMB2, LGALS8, LHFPL4, LIMS1, LRPAP1, LRRC37B, LRRC3B, MAGEB2, MALT1, MAP4, MAP9, MAPK1IP1L, METTL13, METTL16, METTL17, MFSD1, MGST2, MIR100HG, MKNK1, MON2, MRC2, MRPL52, MRPS15, MRPS23, MRPS31,
MSANTD3, MTCH1, MTCH2, MTHFD1L, MYC, MYOM3, NDUFB9, NFAM1, NIFK, NIPSNAP3A, NLRP4, NME8, NR4A1, OMD, OR2D3, OR5V1, OSER1, OTUD3, OTULIN, P2RY4, PACC1, PAGR1, PARK7, PARVG, PDIA6,
PEBP1, PFDN1, PFKFB4, PFN2, PHAX, PHB2, PHF20, PHYHIPL, PIGK, PLEK, PLSCR3, PLXDC2, PMVK, POLE, POLR3C, PRKAR1A, PRKN, PRR7, PSME3IP1, PSMF1, PSORS1C2, PTH2R, PTTG1IP, PYROXD1, RAB11A,
RAB14, RAC1, RALGAPB, RBM18, RBM33, RCAN3, RECQL4, RGS3, RHOQ, RMND1, RNASE3, RNF135, RPAP1, RPL10A, RPL14, RPL32, RPL35A, RPL38, RPS11, RPS3A, RRAS2, RSU1, RTN4IP1, RYR1, SAMD13,
SCAF11, SCARF2, SCRN3, SEC14L1, SEC16B, SENP3, SETD1B, SGF29, SGSH, SIRAL1, SIX4, SMAD2, SMC1A, SNX1, SPANXC, SPTLC1, SRGAP1, SRXN1, SS18L1, STIM1, STRIP2, SYT1, TBC1D29P, TBPL1, TENT4B,
THEM4, TLE3, TM2D3, TMEM14A, TMEM242, TMEM243, TMEM258, TMEM260, TNFSF13, TNNT1, TONSL, TRAPPC4, TRIM55, TSPO, TUBGCP2, TXNRD1, UBE2E3, UCA1, UIMC1, USB1, UXS1, VAC14, VCP, VDAC2, VEZT,
VPS13D, VPS25, VPS26B, VRK3, WASF3, WDR77, WNT16, WSB2, XRCC6, YIPF4, YWHAH-AS1, YWHAQ, ZCCHC4, ZDHHC18, ZNF184, ZNF239, ZNF304, ZNF395, ZNF514, ZNF641, ZNF654, ZNF668, ZNF692, ZNF768, ZNG1E

Down-regulated or lower (300):
ZEB1-AS1, TNIP3, KRT14, NDNF, FBXL18, CD101, TMED7, SOD1, ENKD1, SPRYD3, LSG1, ZMIZ2, GUCD1, ZNF410, TMCC3, PYURF, BRAF, PTBP1, FYRD1, DSCR4, FOXA2, PGR, ITGB3BP, RAX2, SLTM,
APBA1, PSMA2, NDFIP1, RNF6, CRHBP, FLT3LG, DYRK3, TDRKH, RNFT1, MTM1, BTRC, SLCO4A1, NR4A3, SLC39A11, LYSMD1, ERP27, RPLP2, DSG2, NCOR1, DNAL4, ITIH5, CTTNBP2NL, SSR1, MAGEA3, UBE3D,
SON, CEBPD, C7orf25, KCNA4, COPZ1, PEX14, PLEKHG6, PTPN13, ZNF747, TPTE, RPS16, PRG2, RAB8A, ABCA7, LINC00662, PZP, LDHB, ATP5PF, C14orf119, ANO6, ATP8A1, ATOX1, MIP, ANXA4, UBE2H,
CTAG1B, PAX3, SOX15, UBE2K, CARF, GPAT4, LY9, NBN, KIAA1328, ISCA2, RPIA, SLC30A1, SETMAR, LRIF1, KRT35, GRM3, ABO, TMCO4, CGN, CCL22, SCNM1, LYVE1, HYAL4, PIK3CA, HCAR1,
EIF3D, PPP1R12B, FBXO22, JMJD6, B3GAT1, EID2, OXSR1, STAMBP, ANGEL1, ICAM2, ACTL6B, SPINK2, UBL4A, TPRKB, RCOR1, TP63, PHIP, UGT2A1, KLF4, HELLS, SLC30A7, CERS6, TNNT3, IGHMBP2, BRD4,
PAX2, MIS12, CDC73, POLG, WNT10A, SPMAP2, OSGEPL1, DSC2, NFASC, TMEM156, DGCR8, PRRG4, NUB1, PSMA1, MMADHC, ZFYVE9, GNPNAT1, MGST3, CELF3, PDX1, DNAJB12, SLX1B, ELK1, NEDD9, APIP,
WDR89, NUTM2F, UPF3A, SLC26A7, PTEN, EAF1, FARSB, C1orf115, GPN3, SCAND2P, AP5Z1, LOC389906, SERPINB6, MAMDC2, ORMDL1, OR2A9P, HECW1, HIPK2, CASTOR1, ZFTRAF1, NPHP4, FBXL6, IGFBP1, RPL13A, SLC35F2,
PAK6, SYVN1, INPP5A, UQCRC1, KRT18, TRAPPC2, ELP4, CKM, DCLK1, PSMB2, SLC6A17, JAK3, TOR1AIP2, SYNRG, TM2D2, EIF3M, NRL, SFXN5, CDC42EP2, CHN1, APBB3, ZNF141, ERH, CTNNA3, CYTH1,
KLHL9, SLC5A11, SLC39A10, MAP7D3, DMXL1, FBXO10, MNT, PEBP4, ARL15, SLC6A12, PPP2R1A, LIMD1, CDC50A, RABGAP1L, DPY19L2P2, TTLL5, GMNN, NOX1, RPS14, PFKFB2, RIC8A, APOC4, CXADR, DNMT3L, LYRM1,
NONO, BRWD1, IL19, CST6, IGF2BP1, SCO2, COQ10A, TMEM175, CORIN, ARHGAP31, ARHGEF11, PCNX2, NFKB2, UBR7, RPS24, LRRC4, SAMM50, DDX23, SIK2, ABHD10, CCDC3, MRPL51, MIA2, NKIRAS2, ITIH1,
FEM1B, PAX9, PIGF, PRRC2C, RALGPS1, NOTCH1, CCR8, RAPGEF6, GLP1R, MRPL39, RASIP1, HSPB1, ABI1, SLC17A3, PFKFB1, GPR107, ZBTB16, AMY2B, SMYD1, OR7C2, TCEANC2, MIR600HG, APOO, LOC729970, RETSAT,
CCN4, GYS2, TRMT61B, RSL24D1, MIGA2, MMP20, DCAF7, CYLD, TMEM126B, PFDN5, MYOZ2, TGOLN2, TOPORS, REN, C18orf32, DYM, KDM4B, MNAT1, POLR3D, NUFIP2, SULT1C2, CORO1C, HNRNPR, KCNT1, CRABP1

Gene set: MAPK1_knockdown_112_GSE27869
Study: GSE27869
